# GSE143212 1 V 2 BLEOMYCIN MOUSE

Organism: Mus musculus
Source: Enrichr library RummaGEO DrugPerturbations 2025
Set type: genes differentially expressed after treatment with a drug or compound
Resource: https://rummageo.com/

Up-regulated or higher (494):
Pon1, Cfh, Ccnd2, Cybb, Fabp4, Cirsr, Itgad, Fxyd5, Tnfsf8, Cdh20, Pilra, Alox5, Pik3r6, Gabre, Fcer1g, Colec12, Lrp1, Gtf2i, Diaph1, Dmxl2, Gys2, B4galt6, Plek, C8b, Ptprc,
Acap1, Cd300c, Cfp, Ptpn7, Il1a, Prelid3a, Vsir, Trerf1, Ctss, Psen2, Pex6, Trappc10, Cidec, Rnf130, Sh3kbp1, Olfml2a, Cd33, Mc1r, Il1b, Pip4k2a, Gabpb2, Selplg, Itgb2, Luc7l2, Abcd2,
C5ar1, Trpv2, Thbd, Cfap46, Ccr1, Rac2, Hebp1, Mcl1, Csf3r, Lratd1, Ncf1, Enho, Nfam1, Il18, Spag17, Bco2, Rara, Tm6sf1, Pemt, Kmt2a, Kat6a, Alyref, Camk1d, Supt4a, Cyp26a1,
A1cf, Lrrtm1, Fpr1, Cd47, Map3k5, Mertk, Alox5ap, Ppp1r18, Nckap1l, Zeb2, Mgst1, Foxj1, Best1, Agap1, Irf8, Tnfaip2, Tlr8, Tmem50a, Fam91a1, Fam178b, Lsp1, Bcas1, Pld4, Nfia, Ppp2r5a,
Adam22, Septin9, Nlrp3, Dnase1l1, Fam216b, Cotl1, Akap14, Pou2f2, Parvb, Ncf4, Mast3, Pttg1, Pi15, ZNF292, Col8a1, Ugt3a1, Cst8, Nr5a2, Slc38a5, Btk, Ppp1r9b, Kdm6b, Nrep, Dnah3, Arid1a,
Pnpla5, Iqgap2, Ttyh3, Srrm2, Cdh11, Htra3, Rgs2, Axl, Ctsf, Shisa2, Fst, Mbl2, Map3k1, Relt, Plin1, Mllt10, Islr, Rassf5, Icosl, Hvcn1, Ggta1, Fam168b, Dok3, Cfap65, Itk,
Ankrd10, Cdhr3, Bin1, Lat, Nox4, Fut7, Kdm3b, Slc7a2, Pklr, Tlr2, Irgc, Slc16a10, Atp6v0d2, Ubqln2, Atp6v1c2, Il2rg, P2ry13, Themis2, Arhgap25, Ptpn6, Osm, Fam110c, Tnfaip8, Chd9, Ccnl1,
Zbtb20, Ggct, Polg2, Lnpep, Kcnh4, F10, Dock2, Adcy7, Pgap1, Abcg1, Acaa1a, Vim, Nap1l2, Btg1, Notch2, Ppt2, Il27ra, Stom, Arhgef3, Myh4, Abhd12, Csf1r, Mcemp1, Kcnj8, Amz1,
Pltp, Pde7a, Fmnl1, Sgk3, Scimp, Nod2, Cdkn1b, Ncor1, Pcdhb14, Gprin3, Spef2, Psap, Ltbp4, Arid4a, Vav1, Sema6d, Nalf1, Deptor, Sla, Mycbp2, Tmem132d, Spock1, Evl, Triml1, Fkbp9,
Gpr153, Cpne5, Tnfaip8l2, Lipa, Myh13, Il10, Cdc42ep2, Mgst2, Lpar4, Plet1, Unc5cl, Pygm, Eepd1, Il1rn, Plekho2, Sord, Hamp, Dmtf1, Rab8b, Cd84, Arhgap30, Kmt2e, Sash3, Cyb561a3, Ms4a7,
Cry1, Nrros, Picalm, Cd24a, Aatk, Ptgfr, Aldh8a1, Tet2, Blk, Plcb2, Cfap44, Smoc2, Jdp2, Cxcl12, Pde4b, Ssh2, Slc25a30, Igsf3, Dll4, Kcna3, Fzd7, Cyp2s1, Slc29a1, Il10ra, Cmtm8,
Nme9, Gigyf1, Igip, Ralgapa1, Otulinl, Clec7a, Coro1a, Gpr171, Hnf4g, Prrc2b, Klhl41, Hcst, Fcho1, Lyn, Ca5a, Ttyh2, Scgb1c1, Sacs, Colq, Pabpc1, G0s2, Myo1g, Igfbp6, Cetn1, Pank1,
Serping1, Syk, Cd53, Wipf2, Tff2, Evi2b, Ikzf1, Clec12a, Dok5, Rtl5, Cd226, Abhd2, Srgn, Fcgrt, Gng2, Ncf2, Slc15a3, Ltc4s, Pdcd4, Trim33, Snx25, Arhgdib, N4bp2l1, ZNF395, Gpcpd1,
Plcb1, Klhl33, Azgp1, Odad3, Zfp704, Cpb1, Tnfaip3, Pdgfd, Pik3r1, Tmcc1, Tcf7l2, Pnliprp1, Slco2b1, Milr1, Prkar2b, Tnrc6b, Srpx, ZNF236, Irf4, Plxdc1, Ak8, Glrb, Sat2, Ascc3, Aplnr,
Srsf2, Cd2, Klhl24, Cfap161, Rab32, Enthd1, Prrt1, Ang, Fbln1, Rel, Crebrf, Eef1a2, Siglec1, Gas2l2, Kazald1, Ctsk, Dazap1, Tnfaip6, Rhov, Tyrobp, Rftn1, Grap2, Klhdc4, Lypd2, Rsf1,
Hnrnpd, Sirpa, Cep85l, Cela1, Scn7a, Kmt2d, Dlgap3, Spi1, Il23r, Brd1, Cd96, Rab44, Mgll, Coq8a, Dab2, P2ry6, Itpr2, Fli1, Dennd4a, Ccdc170, Fmo5, Lepr, Tgfbi, Flt1, Kat6b,
Acer1, Bcan, Kctd12, Lcp2, Nr3c2, Muc5b, Pi16, Zfp511, Rab2b, Adarb1, Cd72, Gdf10, Slc44a1, Ms4a8a, Bin2, Lgi1, Adipor2, Fyb1, Gpld1, Dtx1, Rgs1, Slc9b2, Ankrd33b, Trem1, Sox21,
Sap30l, Sp9, Lect2, Rab3il1, Cd48, Rfx3, Gdf2, Gpsm3, Akap9, Ccdc81, Ramp3, Cxcr4, Itga4, Prxl2b, Satb1, Adamts8, Irf5, Rassf4, Lhx9, Enah, Fpr2, Treml2, Itgax, Smurf2, Ankrd66,
Adgre1, Cldn1, Mef2c, Macrod1, Igfbp4, Cd300lb, Dock11, Tbxas1, Rarres2, Ryr1, Parvg, St8sia4, Fgl2, Rab6b, Rdh12, Gngt2, Mest, Pla2g15, Skil, Ripor2, Pdxk, Fermt3, Cmtm3, Zfp36l2, Stap1,
Ogn, Cd40lg, Otogl, Egln1, Gprasp2, Xrn1, Slitrk5, Creb3l1, Fus, Nfkbid, Laptm5, Agpat4, Mrc1, Lin7b, Dipk1a, Prex1, Cxcr2, Chd6, Abhd3

Down-regulated or lower (727):
Grwd1, Ctps1, Eif2s1, Tnfrsf10b, Smpd1, Kdf1, Homer3, Ppp2r1a, Dctn3, Mrtfa, Mgmt, Vpreb1a, Zfp668, Wfs1, Eva1c, Cog8, Srm, Ppm1g, Limk2, Nucb1, Ppp2r2a, Lpcat3, Ube2a, Pigs, Tspan9,
Nudcd1, Kpna2, Scamp1, Map1s, Repin1, Ywhae, Foxj3, Hacd2, Nup88, Metap2, Sgta, Ppp6c, Brme1, Cog7, Hdhd3, Zkscan8, Rab18, Hif1a, Opn3, Rnps1, Morf4l2, Gnb4, Trappc2, Ankrd46, Immt,
Pak2, Rps19bp1, Tubb4b, Gak, Tm9sf1, Cops3, Rangap1, Vcp, Srprb, Mettl13, Nudcd2, Lif, Lrrn3, Niban2, Commd3, Wdr70, Nkx3-1, Mgrn1, Nipal2, Vars1, Uggt1, Rbm12, Gys1, Rnf20, Atp6ap1,
Dnpep, Tox4, Slc16a5, Tbrg1, C1galt1c1, Lacc1, Trip6, Sorcs2, Ddx47, Mtx2, Ei24, Duoxa1, Phlda3, Large2, Fbln5, Ripk4, Arhgap1, Psma4, Stip1, Nectin2, Gnpnat1, Letm1, Tspan31, Slc72a1, Gins3,
Hgs, Abca4, Cand1, Ssh3, Ptgr1, Cdc42se2, Snx7, Actr1b, Sptlc2, Bcar1, Anxa13, Tax1bp3, Veph1, Eif2b1, Mapre3, Ube2l3, Zcchc4, Snx4, Polr2g, Nsf, Abhd11, Sf3b4, Hsd17b7, Ctnna1, Caprin1,
Stard7, Il17re, Rps27l, Cldn12, Mphosph10, Marveld3, Gpat2, Trp53inp1, Swsap1, Aco2, Col12a1, Alg11, Pomgnt1, Psmd2, Wdr43, Tsg101, Rnf144a, Pdxdc1, Psmd14, Sumf2, Mrpl10, Cldn3, Lpin3, Scyl2, Epb41l5,
Ccm2, Cnot11, Pebp4, Psmb7, Cfl2, Celf1, Pop1, Tubg1, Tfg, Pfdn2, Clcn7, Dpp8, Steap2, Vezt, Nrbp1, Ostm1, Pik3r3, Nup153, Sae1, Retreg3, Zfp185, Polk, Reep4, Mcm6, Ezr,
Necap2, Mars1, Tbc1d2, Rnf26, Mrm2, Cpne1, Actn4, Cwh43, Tacstd2, Anxa7, Erlin2, Sec13, Usp5, Ptges2, Slc35a4, Arfgap2, Golm1, Qrich1, Lactb2, Thyn1, Rit2, Eef1e1, Rab2a, Ranbp3, Mtx1,
Snrpn, Pex19, Coq7, Fermt2, Prep, Hacd1, Sap30bp, Jagn1, Als2cl, Bcam, Hkdc1, Gramd2a, Atg12, Cyb5rl, Dlat, Psmc2, Irak2, Psmd10, Slain2, Slc25a10, Smu1, Arl8b, Anapc4, Plxnb1, Slc5a2,
Habp4, Gars1, Eif3d, Tph2, Exoc4, Sra1, Fuca2, Ppp2r5d, Ndnf, Elovl5, Vapa, Arf1, Ltbr, Npnt, Srrt, Anapc7, Fbxw11, Sars1, Gabpb1, Slc37a1, Ehd2, Ccdc25, Arhgef16, Arhgap27, Il13ra2,
Tuba1c, Ap1m2, Ppp5c, Epgn, Gart, Apool, Parp16, Chrna10, Lypla1, Cep55, Atp6v0c, Bcl2l1, Tomm40, Osbpl9, Cd99l2, Plekhb2, Sharpin, Dctpp1, Slc9a8, Anapc10, Ap1s1, Miga2, Timm17a, Mpi, Ppme1,
Mlxipl, Ddx19b, Tor1b, Avpi1, Tpm1, Twsg1, Ywhaq, Rnf4, Pip5k1b, Osbpl5, Filip1, Rabgap1, Eftud2, Ube2s, Usp46, Gspt1, Wiz, Ctbs, Txndc9, Snrpc, Sytl1, Coro1c, Txndc5, Mindy1, Nsfl1c,
Ncaph2, Nprl3, Orc4, Tceal9, Usp33, Slc7a13, Ager, Ddx54, Zfyve16, Sumf1, Ap3s2, Ipo9, Slc31a2, Scmh1, Emc3, Gpkow, Cope, Lgals12, Mecr, Rfc4, Cdcp1, Tmem214, Ncapg2, Mgat2, Dglucy,
Rab10, Sdc1, Sac3d1, Plaa, Pnpla6, Mtmr4, Cyb5r3, Dcbld1, Lrp10, Ippk, Pls3, Gtf2b, Tbc1d7, Vps4a, Rars2, Rexo2, Slc25a17, Aars1, Cdkn1a, Chchd4, Hspa4, Fhip2b, Ifngr2, Lrrc59, Cul4a,
Itgb6, St14, Mcm3ap, Myo16, Fzr1, Pkp2, Ldha, Cln5, Rtn3, Ccng1, Igsf5, Wls, Man2b2, Tnfsf9, Hibadh, Atg4a, Nars1, Gmfb, Tcp1, Pgam5, Rab1a, Clip4, Pdhx, Glyr1, Exosc9,
Fut4, Slc2a12, Arl1, Alg3, Thoc7, Hyal2, Gnai3, Top6bl, Rtf2, Ttc39a, Tgds, Naa40, Anxa3, Rer1, Washc5, Ube2f, Dnajc4, Nmt1, Flot1, Sdcbp, Ube2i, Eif2d, Wdr13, Csnk1d, Abcf2,
Bub3, Phb1, Dcaf12, Dhx15, Pea15a, Fdx2, Surf4, Eaf1, Hsd11b2, Gpr146, Ildr1, Polr1c, Cdc42, Eif4e, Atp6v0b, Casp3, Zc3h15, Ubap2, Fas, Ints11, Gorasp2, Adipor1, Irgq, Pip4p2, Mrps18a,
Chct1, Slc12a4, Ipo4, Psrc1, Dcaf7, Tbx19, Sh3bgr, Mlf2, Psmd1, Tbl3, Psmc5, Eeig1, Pacsin3, Frk, Mvp, Lrrc8c, Tdg, Mrpl53, Ufm1, Oaz2, Tlcd3a, Cystm1, Cby1, Efhd2, Pmpca,
Cnot7, Ficd, Mmadhc, Erbb2, Dok4, Syap1, Aco1, Rrp1, Alas1, Il4ra, Nubp1, Ndufaf4, Ftsj1, Arpc5l, Nop9, Ndfip1, Aen, Jup, Ankrd23, Shisa4, Inip, CYP21A2, Dcakd, Mrps18b, Cmtm6,
Dyrk3, Mdh2, 4833439L19Rik, Snx6, Dars1, Gja1, Ndufb6, Zkscan17, Vps36, Myo18a, Frmd8, Aaas, Ap3d1, Nherf1, Champ1, Drg1, Ints5, Cptp, Ndufa12, Parva, Nrdc, Tmem167, Ublcp1, Rtcb, Actr3,
Atp5f1b, Maea, Adrm1, Atp6v1d, Cers2, Enoph1, Trp53inp2, Col4a1, Bnip1, Ubl4a, Sigmar1, Nek6, Cdkn3, Unc13d, Rubcn, Hs2st1, Add1, Sh3gl1, Rabif, Nol9, Rfwd3, Tmem139, Llgl1, Rrs1, Slc19a2, Dda1,
Usp4, Tpp1, Ik, Gch1, Lztr1, Pno1, Psmd3, Mrpl46, Slc44a2, Cttn, Nus1, Dnaja2, Llgl2, Iqce, Cs, Cops5, Fev, Hax1, Cyb561, Cnih1, Sdr39u1, Thnsl1, Polr2m, Anxa5, Wwp1,
Dpp3, Armc10, Zmat3, Psmc1, Hspbp1, Hnrnpf, Dhrs1, Crb3, Dync1i2, Lzic, Cct3, Mmp14, Snx15, Rnf17, Steap1, Radil, Gps1, Rnf14, Prune1, Adh5, Utp4, Chmp7, Nptx1, Bex3, Nol12,
Xpo5, Svop, Chmp2b, Ap1b1, Gtf3c1, Atp6v0a2, Brdt, Kdm8, Umps, Rai14, Spint1, Rpn1, Napsa, Pigq, Actl6a, Dnlz, Cpsf6, Ammecr1l, Pop7, Psmd6, Sbno2, Ssr3, Dnajc11, Actr1a, Mrps2,
Abcf3, Rnf141, Arg2, Cpt2, Supt5, H13, Slc66a1, Naa20, Cct7, Zmpste24, Emc6, Npc2, P4hb, Gck, Ess2, Tmem269, Slc1a5, Arf3, Wdr74, Lzts2, Elp5, Slc6a14, Slc30a6, Tpd52, Fgf16,
Malt1, Copg1, Dbnl, Prnp, Uba1, Vps8, Rars1, Stau2, H1f2, Matcap2, Tcn2, Cct8, Adsl, Ywhah, Foxa2, Rrn3, Noc4l, Nxf3, Taf11, Slc35b2, Atf6b, Ube2v1, Rab1b, Slco2a1, Rragd,
Psmc4, Cops8, Papola, Ergic2, Psmc3, Cd81, Mea1, Fam216a, Eif3b, Erfe, Chmp6, Strada, Crip2, Rbbp7, Msrb3, Gba1, Fuca1, Mief1, Eif2b4, Ube2n, Galnt3, Shc4, Lasp1, Aga, Nudt19,
Eif3j1, Mapk13, Zc2hc1a, Ythdf2, Eif1ax, Adam2, Selenof, Commd5, Wdr6, Ankrd6, Rpl7l1, Ccnc, Cdc50a, Psmb5, Prss48, Urb2, Srp68, Wdr77, CKMT1B, Ppat, Hk1, Pum3, Stam2, Nudt22, Brms1l,
Dnmt1, Clptm1, Paqr8, Vps26c, Sowahb, Rfk, Cox4i2, Lgalsl, Rasd2, Cdk18, Nsun4, Zfyve27, Abhd4, Gpaa1, Hps6, Hmbs, Tgm1, Pip4k2c, Drd4, Elovl7, Rad51, Uba3, Rnf123, Shroom3, Cltb,
Susd6

Study: GSE143212
